Gene list: 6hr LPS (part 1 of 2)
Species: Rattus norvegicus
Database: Enrichr library TG GATES 2020
Set type: genes differentially expressed in rat or human cells and tissues after a compound
Resource: https://toxico.nibiohn.go.jp/english/

Genes (4099):
2610008E11Rikl 6430548M08Rikl A3galt2 Aacs Aadac Aadat Aamdc Aars1 Aarsd1 Abat Abca1 Abca3 Abca8 Abca8a Abcb10 Abcb1a Abcb6 Abcc2 Abcc4 Abcc6 Abcd1 Abcg1 Abcg5 Abcg8 Abhd1
Abhd12 Abhd14a Abhd14b Abhd17a Abhd17c Abhd5 Abhd6 Abi3 Abi3bp Abl2 Ablim3 Abtb1 Acaa2 Acaca Acacb Acad10 Acad11 Acadsb Acat2 Acbd3 Acbd4 Acbd5 Accs Acd Acin1
Ackr3 Ackr4 Acly Aco1 Aco2 Acot12 Acot13 Acot4 Acox2 Acox3 Acp2 Acp5 Acsbg1 Acsf2 Acsl1 Acsl4 Acsm5 Acss2 Acss3 Actg1 Actn2 Actn4 Acvr1 Acy3 Adam17
Adam6 Adam8 Adam9 Adamts1 Adamts4 Adamts7 Adar Adarb1 Adck5 Adcy6 Add3 Adgra3 Adgre1 Adgre5 Adgrf5 Adgrl1 Adgrl2 Adgrl4 Adgrv1 Adh1-ps1 Adh1c Adh4 Adhfe1 Adi1 Adipor2
Adm Adnp2 Adora1 Adora2a Adora2b Adprm Adra1b Adra2b Adss1 Adtrp Aebp2 Aen Afap1l1 Aff4 Afmid Afp Aftph Agfg1 Agl Agmat Auh Agmo Ago1 Ago2 Agpat2 Agpat3
Agpat4 Agps Agtpbp1 Agtr1a Agtrap Agxt Ahctf1 Ahcy Ahcyl1 Aida Aig1 Ajuba AK3L2-PS Ak4 Ak6 Akap11 Akap12 Akap13 Akap17a Akap7 Akap8 Akap8l Akirin1 Akirin2 Akr1a1
Akr1b15 Akr1c1 Akr1c14 Akr1c19 Akr1c3 Akr1c8 Akr1e2 Akr7a3 AKR7A5 Akt1 Akt2 Alad Alas1 Albfm1 Alcam Aldh1a1 Aldh1a2 Aldh1a3 Aldh1b1 Aldh1l1 Aldh3a2 Aldh5a1 Aldh6a1 Aldh9a1 Aldoa
Aldob ALDR5 Alg10 Alg2 Alkbh1 Alkbh2 Alkbh5 Alkbh7 Alox5ap Alpl Alyref AMD2 Amigo2 Amigo3 Amn1 Amot Amotl2 Ampd2 Amt Amy1 Anapc16 Anapc2 Anapc4 Angptl2 Angptl4
Angptl6 Ank3 Ankfy1 Ankh Ankib1 Ankmy2 Ankrd12 Ankrd17 Ankrd24 Ankrd33b Ankrd37 Ankrd44 Ankrd46 Ankrd49 Anks4b Ano10 Ano6 Ano7 Ano9 Anp32a Antxr2 Anxa1 Anxa2 Anxa3 Dao Aoc1
Aopep Ap1ar Ap1b1 Ap1s2 Ap1s3 Ap2a2 Ap3s2 Ap4s1 Ap5b1 Apaf1 Apbb2 Aplnr Aplp2 Apmap Apoa5 Apobec1 Apol11a Apol7a Apol9a Apon APOO-PS Appbp2 Appl1 Aqp1 Aqp11
Aqp9 Arap1 Arb2a Arf2 Arf4 Arf6 Arfgap3 Arfip1 Arfip2 Por Arhgap1 Arhgap17 Arhgap18 Arhgap24 Arhgap26 Arhgap30 Arhgap35 Arhgap42 Arhgap6 Arhgap9 Arhgdia Arhgef10 Arhgef12 Arhgef19 Arhgef26 Arhgef28
Arhgef40 Arhgef7 Arid4a Arid5a Arid5b Arih1 Arl15 Arl4a Arl5a Arl5c Arl6 Arl6ip5 Arl8a Arl8b Armc9 Armcx1 Armcx3 Armcx4 Arpc1b Arpp19 Arrb1 Arrb2 Arrdc3 Arrdc4 Arsb
Art4 Arvcf As3mt Asah1 Asap2 Asb5 Ascc3 Asgr2 Ash1l Ash2l Asl Aspa Aspdh Asph Asrgl1 Asxl1 Atad3a Tat Atf3 Atf4 Atf5 Atf7ip Atl2 Atl3 Atoh8
Atosa Atosb Atp11a Atp11c Atp13a1 Atp23 Atp2c1 Atp6ap1l Atp6v0a1 Atp6v0c Atp6v0e2 Atp6v1b2 Atp7b Atp8b1 Atp9a Atpaf1 Atraid Atrn Atrnl1 Atxn10 Atxn2 Atxn2l Atxn3 Atxn7l1 Avpr1a
Awat1 Axl Azin2 B2m B3galnt1 B3galt4 B3gnt2 B4galnt1 B4galt1 B4galt5 B4galt6 Baat Babam2 Bace2 Bag2 Bag3 Bag4 Bag5 Bahd1 Baiap2 Baiap2l1 Banp Batf Batf2 Batf3
Baz1a Baz2b Bbox1 Bbs2 Bbs5 Bbs9 Bcar1 Bcar3 Bcas2 Bcat1 Bckdha Bcl10 BCL2A1A Bcl2l1 Bcl2l12 Bcl3 Bcl6 Bcl6b Bcl7b Bco1 Bcor Bcr Bcs1l Bdh1 Bet1l
Bex3 Bex4 Bfar Bhlhe40 Bhmt2 Birc2 Bkgd Blcap Bloc1s2 Bloc1s5 Bltp1 Bltp2 Blvra Blzf1 Bmf Bmp2k Bmp4 Bmp5 Bmpr2 Bmyc Bola3 Bop1 Bphl Bpnt1 Brca2
Brd9 Brf2 Bri3 Brix1 Bscl2 Btaf1 Btbd10 Btbd2 Btbd6 Btc Btd Btg1 Btg2 Btg3 Bysl Bzw1 C10h17orf58 C11h21orf91 C12h12orf43 C12h12orf76 C15h14orf119 C15h14orf93 C18h18orf54 C19h19orf53 C19h1orf198
C1h10orf143 C1h10orf88 C1h19orf12 C1h19orf48 C1qa C1qc C1qtnf1 C1qtnf2 C20h6orf89 C2cd2 C2cd5 C2h1orf162 C2h3orf80 C4h2orf68 C5h1orf122 C5h1orf210 C5h1orf50 C5h8orf34 C8h11orf65 C8h11orf71 C8h15orf61 C9orf72 Ca14 Ca3 Ca4
Ca5a Ca7 Cables1 Cabp1 Cacna1f Cacnb2 Cactin Calcrl Cald1 Calhm6 Calm1 Calml4 Calu Camsap2 Cant1 Cap1 Capn2 Caprin2 Carhsp1 Cars1 Cars2 Cask Casp1 Casp12 Casp3
Casp4 Casp6 Casp7 Casp8 Casp8ap2 Cast Cav2 Cavin2 Cbfa2t2 Cbll1 CBM2 Cbr4 Cbx1 Cbx2 Cbx6 Cby1 Cc2d2a Ccar1 Ccdc107 Ccdc117 Ccdc120 Ccdc134 Ccdc159 Ccdc17 Ccdc174
Ccdc28a Ccdc50 Ccdc80 Ccdc85c Ccdc86 Ccdc90b Ccdc91 Ccdc97 Ccl11 Ccl19 Ccl20 Ccl22 Ccl24 Ccl26 CCL27A Ccl3 Ccl4 Ccl5 Ccl6 Ccl7 Ccl9 Ccnc Ccnd1 Ccnd2 Ccnd3
Ccng1 Ccnh Ccni Ccno Ccp110 Ccr1 Ccrl2 Ccser2 Cct2 Cct3 Cct5 Cd14 Cd163 Cd1d1 Cd200 Cd200r1 Cd200r1l Cd24 CD244A Cd276 Cd300a Cd38 Cd4 Cd40lg Cd44
Cd47 Cd48 Cd53 Cd59b Cd5l Cd63 Cd69 Cd82 Cd83 Cd86 Cd99l2 Cdc26 Cdc42 Cdc42ep1 Cdc42ep2 Cdc42ep5 Cdc42se1 Cdc50b Cdca3 Cdca4 Cdh11 Cdh17 Cdip1 Cdk10 Cdk12
Cdk17 Cdk18 Cdk20 Cdk5 Cdk9 Cdkl4 Cdkn1a Cdkn1c Cdkn2aip Cdkn2c Cdkn2d Cdo1 Cdr2 Cds1 Cdv3 Cdyl Ceacam1 Cebpb Cebpd Cebpz Cela1 Cenpv Cep120 Cep15 Cep152
Cep164 Cep19 Cep68 Cep70 Cerk Cers2 Ces1c Ces1e Cetn2 Cfap298 Cfhr4 Cfl2 Cflar Cggbp1 Cgn Cgnl1 Ch25h Chac1 Chac2 Chchd10 Chd1 Chd3 Chd7 Chek1 Chi3l1
Chic1 Chic2 Ckb Chmp1b Chmp3 Chmp4c Chmp5 Chn2 Chodl Chordc1 Chpt1 Chsy1 Ciao2a Ciao2b Cibar1 Cic Cideb Cidec Ciita Cilk1 Cinp Cipc Cisd1 Cisd2 Cish
Cited2 Ciz1 Cks2 Clasp2 Clba1 Clcn5 Cldn10 Cldn3 Clec10a Clec4a1 Clec4a2 Clec4a3 Clec4f Clec7a Clic1 Clic4 Clip2 Clmp Cln6 Clock Clpb Clpx Clstn1 Clu Cluh
Cmas Cmbl Cmc2 Cmpk2 Cmss1 Cmtm3 Cmtm8 Cmtr1 Cndp1 Cndp2 Cnksr1 Cnksr3 Cnn3 Cnnm2 Cnnm3 Cnnm4 Cnot12 Cnot4 Cnot6 Cnot9 Cnpl Cnpy2 Cnpy4 Cnrip1 Cnst
Coa3 Coa8 Coasy Cobl Cobll1 Cog3 Cog4 Cog5 Col12a1 Col13a1 Col1a2 Col4a5 Col5a2 Col6a1 Col6a2 Colec11 Colgalt1 Commd10 Commd3 Commd7 Copg2 Cops4 Cops8 Copz2 Coq10a
Coq10b Coq3 Coq8a Coq8b Coq9 Coro1a Coro1c Coro7 Cox15 Cox18 COX20B Coxfa4l3 Cpap Cpd Cped1 Cpn1 Cpne8 Cpox Cpped1 Cpsf1 Cpsf2 Cpt1a Cpt1b Cpt2 Cptp
Crat Crb3 Crbn Creb3 Creb3l1 Creb3l3 Creg1 Creld2 Crem Crip1 Crls1 Crnkl1 Crot CRXOS Cry1 Cry2 Crybg2 Cryl1 Cryz Cryzl1 Csad Cse1l Csf1 Csf1r Csf2
Csf2rb Csf3 Csf3r Csgalnact2 Csnk1a1 Csnk1e Csrnp1 Csrnp2 Csrp2 Cst7 Ctc1 Ctdp1 Ctdsp1 Ctdsp2 Ctf1 Cth Ctla2a Ctnnal1 Ctps1 Ctr9 Ctsb-ps Ctsc Ctsd Ctse Ctsf
Ctsl Cttn Cttnbp2nl Cuedc2 Cutal Cutc Cux1 Cux2 Cwf19l2 Cx3cl1 Cxadr Cxcl1 Cxcl10 Cxcl11 Cxcl12 Cxcl14 Cxcl16 Cxcl2 Cxcl3 Cxcl6 Cxcl9 Cxcr2 Cxcr4 Cxxc1 Cxxc5
Cyb561 Cyb561d1 Cyb5b Cyb5r3 Cyb5r4 Cyba Cybb Cybrd1 Cyfip2 Cygb Cyld Cyp17a1 Cyp1a2 Cyp26a1 Cyp2a1 Cyp2a2 Cyp2c23 Cyp2d4 Cyp2f4 Cyp2j3 Cyp2t1 Cyp2u1 Cyp39a1 Cyp3a18 Cyp4b1
Cyp4f4 Cyp4f6 Cyp4v3 Cyp51 Cyp7a1 Cyp7b1 Cyp8b1 Cyria Cyrib Cystm1 Cyth2 Cyyr1 D2hgdh Daam1 Dab1 Daglb Dapk2 Dars2 Daxx Dbnl Dbr1 Dcaf11 Dcaf13 Dcaf17 Dcaf6
Dcaf8 Dcakd Dck Dclre1a Dcp2 Dctn4 Dctpp1 Dcun1d2 Dcun1d4 Dcxr Ddah1 Ddb2 Ddc Ddhd2 Ddi2 Ddit3 Ddit4 Ddr2 Ddt Ddx18 Ddx21 Ddx39a Ddx50 Ddx52 Ddx54
Ddx60 Decr1 Decr2 Dedd2 Cdk4 Dele1 DENN2B Dennd1b Dennd2a Dennd2d Depdc7 Deptor Dera Desi2 Dffa Dgcr6 Dgkd Dgkh Dgkq Dgkz Dguok Dhcr7 Dhfr Dhrs1 Dhrs3
Dhrs4 Dhtkd1 Dhx38 Dhx58 Dio3 Dipk1a Dixdc1 Dlg3 Dlgap1 Dll1 Dmac2l Dmgdh Dmpk Dnaaf9 Dnajb1 Dnajb11 Dnajb5 Dnajb9 Dnajc12 Dnajc13 Dnajc14 Dnajc19 Dnajc3 Dnajc30 Dnajc4
Dnajc9 Dnase1l3 Dnase2b Dnmbp Dnph1 Dock6 Dock7 Dolk Donson Dorip1 Dot1l Dpagt1 Dph3 Dph5 Dpp4 Dpp8 Dpy19l3 Dpy19l4 Dpy30 Dpyd Dpys Dpysl2 Dram1 Dram2 Dsc2
Dsg2 Dstl1 Dtd1 Dtd2 Dtwd2 Dtx2 Dtx3l Dus2 Dusp1 Dusp19 Dusp2 Dusp5 Dusp6 Dut Dvl1 Dym Dync2h1 Dync2i1 Dynll2 DYNLT1A Dyrk2 E2f4 E2f5 Eaf1 Ebi3
Ebna1bp2 Ebpl Ecd Ech1 Echdc2 Echdc3 Eci2 Eci3 Ecscr Ecsit Edil3 Edn1 Ednrb Edrf1 Eed Eef2k Eefsec Eeig2 Eepd1 Efhd1 Efna1 Efr3a Egln3 Egr1 Egr2
Ehbp1 Ehbp1l1 Ehd1 Ehd3 Ehd4 Ehf Lbp Ehhadh Ei24 Eid1 Eif1-ps3 Eif1a Eif1ad Eif2ak1 Eif2ak2 Eif2ak3 Eif2ak4 Eif2s1 Eif3b Eif4e3 Eif4ebp2 Eif4ebp3 Eif6 Eipr1 Elac2 Elf1
Elf3 Ell2 Elmo3 Elovl2 Elovl5 Elovl6 Elp2 Emc1 Emc9 Emcn Emid1 Emilin2 Eml4 Emp1 Emsy Enc1 Endov Enpp2 Enpp4 Ensa Entpd2 Entpd4 Entpd5 Eola1 Ep300
Ep400 Epb41l1 Epb41l2 Epb41l5 Epc2 Epha4 Ephb4 Epm2aip1 Eps15 Eps8 Eps8l2 Erbb3 Ercc8 Ergic1 Eri1 Eri2 Eri3 Erlin1 Ermard Ero1a Errfi1 Esam Esd Etfb Etfdh
Etl4 Etnk1 Etnk2 Ets1 Ets2 Etv6 Eva1b Evi2b Evi5 Exo5 Exoc3l2 Exosc5 Exosc7 Exosc8 Exph5 Ext1 Ext2 Extl1 Extl2 Ezr F2rl2 F5 Fabp12 Fabp3 Fabp4
Fabp5 Fabp7 Fads1 Fads2 Faf1 Fah Fahd1 Fam107b Fam120b Fam124a Fam149a FAM149B Fam151b Fam167a Fam171b Fam180a Fam20c Fam220a Fam234a Fam241b Fam32a Fam3a Fam43a Fam53c Fam76a
Fam89a Fam8a1 Far1 Fasn Fblim1 Fbln5 Fbn1 Fbxl4 Fbxl5 Fbxo21 Fbxo27 Fbxo30 Fbxo32 Fbxo33 Fbxo4 Fbxo46 Fbxo8 Fbxo9 Fbxw11 Fbxw17 Fbxw2 Fbxw5 Fcer1g Fcgr3a Fcgrt
Fchsd2 Fcnb Fcrla Fcsk Fdft1 Fdx2 Fdxr Fech Fem1c Fen1 Fer1l5 Ferry3 Fev Fgd4 Fgd6 Fgf1 Fgf21 Fgf23 Fgfr1 Fgfr1op2 Fgfr2 Fgfr3 Fgl2 Fgr Fh
Fhip1b Fhl1 Fig4 Filip1l Fip1l1 Fitm2 Fkbp4 Fkbp5 Fkbp9 Fkrp Fktn Flot2 Flt1 Fmc1 Fmnl1 Fmnl2 Fmo1 Fmo4 Fmo5 Fn3k Fn3krp Fnbp4 Fndc3a Fnip1 Fnip2
Fnta Focad Folr2 Fosl2 Foxh1 Foxj2 Foxk2 Foxn3 Foxo1 Foxp1 Foxq1 Foxred1 Frmpd4 Frrs1 Fry Fstl1 Ftcd Fto Ftsj3 Fubp1 Fuca2 Fundc1 Furin Fxn Fxr1
Fxyd1 Fxyd6 Fyb1 Fzd1 Fzd4 Fzr1 G0s2 G3bp2 G6pc2 Gaa Gadd45a Gadd45b Gadd45g Gadd45gip1 Gadl1 Galc Galk1 Galk2 Galm Galnt1 Galnt11 Galnt2 Galt Gamt Ganc
Gar1 Gas2 Gas5 Gas6 Gas7 Gask1b Gata4 Gata6 Gatad2a Gatb Gatc Gatd3a Gatm Gba1 Gbe1 Gbp2 Gbp7 Gca Gcc2 Gcdh Gcgr Gch1 Gchfr Gckr Gclc
Gclm Gcn1 Gcnt2 Gcsh Gdap2 Gde1 Gdf11 Gdf15 Gemin2 Get1 Gfm1 Gfpt2 Gfra3 Gfus Gga2 Gga3 Ggct Ggcx Ggh Ggps1 Ggt5 Ggta1 Ghitm Ghrl Gid4
Ginm1 Gipc3 Gjb1 Gjb2 Gjd3 Gkap1 Gla Glb1 Glce Gldc Glrx Glrx5 Gls2 Gls Glud1 Glyat Glyatl2 Glyctk GM10125 GM13377 GM20498 GM28035 GM38431 Gmeb2 Gmip Gmnn
Gmppb Gmpr2 Gna12 Gna14 Gnai3 Gnas Gnb1 Gne Gng12 Gng2 Gngt2 Golgb1 Golim4 Golm1 Golt1a Golt1b Gopc Gosr1 Got1 Gpam Gpank1 Gpat4 Gpatch2 Gpc4 Gpd1l
Gphra Gpkow Gpld1 Gpr107 Gpr155 Gpr37 Gpr84 Gprasp2 Gprasp3 Gprc5c Gpsm2 Gpt2 Gpx2 Gpx3 Gpx7 Gramd4 Grb14 Greb1l Grhl1 Grhl3 Grhpr Gria3 Grina Gripap1 Grk5
Grk6 Grsf1 Grtp1 Gse1 Gss Gstk1 Gsta4 Gstm4 Gstm7 Gstp1 Gstt1 Gstt2 Gstz1 Gtf2a1 Gtf2f1 Gtf2f2 Gtf2h1 Gtf2h4 Gtf2i Gtf3a Gtf3c1 Gtpbp1 Gtpbp10 Gtpbp2 Gtpbp3
Gtse1 Gucd1 Gucy1a1 Gucy1b1 Gucy2c Gulo Gulp1 Gusb Gyg1 Gypc Gzma H1f0 H1f10 H2ax H3c1 H4cl1 H6pd Haao Habp4 Hacd3 Hacl1 Hacl2 Hadhb Hagh Hamp
Hao1 Hao2 Hap1 Hars1 Hars2 Has2 Haus4 Havcr1 Hck Hcls1 Hdac11 Hdac3 Hdac4 Hddc3 Hdhd2 Hdhd3 Heatr1 Heatr6 Hectd2 Hectd4 Heg1 Helz Helz2 Herc4 Herc6
Hes6 Hexa Hexb Hexd Hexim1 Hey1 Hfe Hgs Hgsnat Hhex Hibch Hif1a Higd1a Hinfp Hint3 Hip1 Hirip3 Hivep1 Hivep2 Hjv Hk1 Hk2 Hlcs Hltf Hmbs
Hmces Hmcn1 HMGB1-PS7 Hmgcr Hmgcs1 Hmgcs2 Hmox1 Hmox2 Hnf1b Hnrnpdl Hnrnpf Hnrnpl Hnrnpll Hnrnpm Hnrnpu Hoga1 Homer1 Hopx Hpcal1 Hpgds Hpn Hps3 Hrk Hs2st1 Hsbp1
Hscb Hsd17b10 Hsd17b11 Hsd17b13 Hsd17b2 Hsd17b4 Hsd17b7 Hsdl2 Hsf2 Hsh2d Hsp90b1 Hspa13 Hspa14 Hspa1a Hspa5 Hspb1 Hspb6 Hspb8 Hsph1 Htatip2 Hyal3 Hycc2 Hyi Hykk Hyou1
Iars1 Ibtk Icam1 Icam2 Icoslg Id1 Id4 Ide Idh1 Idh2 Idh3a Idh3g Idi1 Idua Ier2 Ier3 Ier5 Ier5l Ifgga2l1 IFI211 Ifi27l2a Ifi35 Ifi44 Ifi44l Ifih1
Ifit2 Ifit3 Ifitm3 Ifnar1 Ifnar2 Ifng Ifngr2 Ifnlr1 Ifrd1 Ift122 Ift25 Ift38 Ift43 Ift46 Ift52 Ift70b Ift81 Iftap Igf2bp1 Igf2bp3 Igf2r Igfals Igfbp1 Igfbp3 Igfbp7
Igip Iglc1 Igsf10 Igsf11 Igsf6 Igsf8 Igtp Ikbkb Il10 Il10ra Il10rb Il11ra1 Il13ra2 Il15 Il17f Il17ra Il18bp Il1a Il1b Il1r1 Il1r2 Il1rl1 Il1rn Il2ra Il2rg
Il34 Il6 Il6r Il7 Ilf2 Immp1l Impa1 Impa2 Ing3 Inhba Inhbb Inhbc Ino80c Ino80d Inpp1 Inpp5a Insig1 Insig2 Insr Ints4 Ints6 Ints6l Ip6k2 Ipo11 Ipo7
Ipp Iqgap1 Iqgap2 Iqsec1 Irag1 Irak1bp1 Irak2 Irak3 Irf1 Irf2bp2 Irf3 Irf6 Irf7 Irf9 IRGM1 Irgm2 Irs2 Isca1 Isg15 Isg20 Islr Isoc1 Isoc2a Ist1 Isy1
Itga7 Itga9 Itgae Itgal Itgav Itgb1bp2 Itgb5 Itpkc Itpr1 Itpr2 Iws1 Iyd Izumo4 Jade1 Jag1 Jak1 Jak2 Jam2 Jam3 Jarid2 Jcad Jmjd1c Jmjd6 Jpt1 Jpt2
Jtb Jun Junb Jund Kank1 Kank2 Kansl2 Kansl3 Kars1 Kat2b Kat5 Kat6a Kat6b Kbtbd2 Kcne4 Kcnh1 Rerg Elk3 Kcnj8 Kctd13 Kctd14 Kctd20 Kctd3 Kdm1a Kdm1b
Kdm3a Kdm5a Kdm6b Kdr Kdsr Kgd4 Khdc4 Khdrbs3 Khk Kiaa0232 Kiaa1191 Kiaa1671 Kidins220 Kif13a Kif16b Kif20a Kif21a Kif3b Kifap3 Kifc2 Klc4 Klf11 Klf12 Klf15 Klf2
Klf3 Klf5 Klf6 Klhl13 Klhl22 Klhl23 Klhl25 Klhl42 Klk1b3 Klkb1 Klrg1 Klrk1 Kmo Kmt2e Kmt5a Kmt5b Kpna4 Kptn Kras Krcc1 Krit1 Krr1 Krt18 Krt79 Kti12
Ktn1 Kxd1 Kyat3 Kynu L2hgdh L3hypdh Lactb2 Lage3 Lama3 Lamc1 Lamc2 Lamtor2 Lamtor3 Lamtor5 Lancl1 Laptm5 Large1 Larp1b Lasp1 Lats2 Lclat1 Lcmt1 Lcmt2 Lcn2 Lcp1
Ldb2 Ldhb Ldlrad3 Ldlrap1 Lect2 Leprot Letm1 Lgals3bp Lgals8 Lgals9 Lgalsl Lgr4 Lgsn Lhfpl1 Lhfpl2 Lhpp Lhx2 Lias Lig3 Lilra5 LILRB4A Lima1 Limch1 Limk2 Lims2
Lin7a Lipa Litaf Llgl2 Lman2l Lmbr1l Lmf1 Lmnb1 Lmnb2 Lmo2 Lmo4 Lmo7 Lnx2 LOC100361067 LOC100365089 LOC100366216 LOC100909803 LOC100910286 LOC100910424 LOC100910558 LOC100910973 LOC100911030 LOC100911221 LOC100911506 LOC100911534
LOC100911553 LOC100911806 LOC100911946 LOC100912031 LOC100912041 LOC100912151 LOC100912167 LOC102546572 LOC102546766 LOC102546784 LOC102546992 LOC102547242 LOC102547700 LOC102548199 LOC102549203 LOC102549726 LOC102550246 LOC102550606 LOC102550824 LOC102551251 LOC102552343 LOC102552369 LOC102552625 LOC102553883 LOC102553917
LOC102554026 LOC102554398 LOC102554630 LOC102554695 LOC102554796 LOC102554883 LOC102555751 LOC102555913 LOC102555928 LOC102557498 LOC120093628 LOC134484068 LOC500013 LOC501038 LOC683192 LOC684841 LOC685590 Lonp2 Lox Loxl1 Lpcat3 Lpgat1 Lpin1 Lpin2 Lpin3
Lpl Lpxn Lrat Lrch1 Lrif1 Lrig1 Lrig3 Lrp1 Lrp11 Lrp2 Lrp3 Lrp5 Lrp6 Lrpap1 Lrpprc Lrrc20 Lrrc28 Lrrc40 Lrrc45 Lrrc59 Lrrc71 Lrrc8c Lrrc8d Lrrfip1 Lrrn3
Lsm1 Lsm8 Lsp1 Lta4h Ltbp1 Ltbp4 Ltc4s Ltn1 Lto1 Ltv1 Lurap1l Ly6al Ly6e Ly75 Ly86 Ly96 Lypla1 Lyrm2 Lyrm9 Lysmd2 Lysmd3 Lyst Lyve1 Lzts3 Maco1
Macrod1 Macrod2 Mad1l1 Mad2l1bp Mad2l2 Maf1 Mafb Maff Mafk Maged1 Maged2 Magee1 Mageh1 Magohb Mak16 Mal2 Mamdc2 Man1a2 Man1c1 Man2a1 Man2c1 Manba Manea Manf Maoa
Maob Map1s Map2k1 Map2k5 Map2k6 Map3k11 Map3k14 Map3k20 Map3k4 Map3k6 Map3k8 Map4k2 Map4k3 Map4k4 Map7 Map7d1 Mapk12 Mapk14 Mapk1 Mapk6 Mapk8 Mapk9 Mapkap1 Mapkapk2 Mapkapk3
Mapre1 Mapt Marcks Mark2 Mark3 Mars1 Masp2 Mast3 Mast4 Mat1a Mat2a Mbd1 Mbd2 Mbd6 Mbnl1 Mbnl2 Mbnl3 Mbtd1 Mbtps1 Mccc1 Mccc2 Mcee Mcl1 Mcm3 Mcrip2
